Organism: Homo sapiens
Source: Enrichr library RummaGEO DrugPerturbations 2025
Set type: genes differentially expressed after treatment with a drug or compound
Resource: https://rummageo.com/

Up-regulated or higher (16):
- CYGB (cytoglobin)
- A2M (alpha-2-macroglobulin)
- FRY (FRY microtubule binding protein)
- GALNT11 (polypeptide N-acetylgalactosaminyltransferase 11)
- FITM1 (fat storage inducing transmembrane protein 1)
- PRTG (protogenin)
- CDK5RAP2 (CDK5 regulatory subunit associated protein 2)
- ERCC6 (ERCC excision repair 6, chromatin remodeling factor)
- PROKR2 (prokineticin receptor 2)
- LYNX1-SLURP2 (LYNX1-SLURP2 readthrough)
- TMEM130 (transmembrane protein 130)
- OR1L8 (olfactory receptor family 1 subfamily L member 8)
- ALAS1 (5'-aminolevulinate synthase 1)
- CACNA1G (calcium voltage-gated channel subunit alpha1 G)
- ATP1B2 (ATPase Na+/K+ transporting subunit beta 2)
- NEXMIF (neurite extension and migration factor)

Down-regulated or lower (17):
SBSN APBB2 ALPK3 HSF5 SLC8A2 TIMP4 TPTEP2-CSNK1E SYT6 ASIC4 RAMP2 OR8G5 SYTL3 KHK CACNG2 HPGD FIBCD1 SBK3

Gene list: GSE210476 2 V 4 RUTAECARPINE HUMAN
Study: GSE210476
